# Cisplatin-0.5 mg/kg in Saline-Rat-Kidney-14d

Organism: Rattus norvegicus
Source: Enrichr library DrugMatrix
Set type: genes differentially expressed in rat or human cells and tissues after a compound
Resource: https://ntp.niehs.nih.gov/drugmatrix/

Up-regulated or higher (311):
Akr1b15, Rab24, Arhgap18, Plcg1, Copz1, Fst, Dnaja2, C1h11orf58, Rab11a, Mrps7, Sptbn1, Zdhhc16, Ntmt1, Minpp1, Rbis, Tnfrsf12a, Ptpn21, Cyb5a, Hprt1, Cd63, Plau, Tmem134, Calm3, Prodh1, Tmed4,
Crym, Tmem252, Echdc2, Upb1, Nfe2l2, Rpl12, Rps11, Emc10, Nsun2, Nit1, Slc22a18, Ctsl, Bcas2, Samm50, Psmc1, Cxcl11, Ucp1, Pah, Bloc1s2, Guk1, Ostf1, Selenbp1, Rack1, Fth1, Sult1a1,
Ivd, Tspan8, Anapc2, Mrpl18, Sub1, Cdkn1a, Lsm5, Cyb561, Uso1, Tubb4b, Smagp, Ndufa5, Tmem150a, Ap2m1, Havcr1, Septin4, Bpnt1, Prom1, Ldhal1, Serp1, Mpst, Slc25a3, Alad, Itm2c, Slc27a2,
Ldhb, Hdip1, Cox5a, Ola1, ARD1, Atp6ap2, Churc1, Ppp1cb, Tpt1, Rbm39, Pacc1, Csrp1, Mtarc2, Acaa1b, Bri3, Rheb, Suclg1, Klc4, Atp5mc2, Pgrmc1, Plrg1, Cdhr5, Stmn1, Cnot10, Zfp36,
Itgb1, Apoe, Anxa1, Btf3, Acaa2, Bckdk, Snrpel1, Adi1, Tmed9, Rps6, Gstm1, Uqcrc2, Use1, Psma5, Thnsl2, Man2c1, Calm2, Ptger3, Tmt1a, Rpl32, Gstp1, Snn, Tst, Ccng1, Spcs3,
Pgam1, Aldh3a2, Rbp1, Tmlhe, Slc37a4, Pmpca, Txndc15, Nedd8, Gars1, Anxa5, LOC100125365, Cib1, Crat, Pgk1, Rnh1, Ephx1, Rps15, Pdia3, Pgap2, Nedd4l, Txnip, Adam15, Plk2, Cnot9, Cryab,
Ece1, Gldc, Spp2, Psma6, Lcn2, Psmc2, Eif2s1, Rnpep, Slc44a4, Eif4a1, Pck1, Vdac2, Odc1, Hnrnpa1, Wls, Bdh2, Rpl10, Plpp2, Eef2, Psmd2, Rpl6, Sostdc1, Abcb6, Akr1b1, Mgmt,
Acsl4, Furin, Lgals3, Vrk3, Prpsap2, Hnrnpk, Acox1, Myh9, Psmb7, Nat8f3, Pccb, Psma1, Usp2, Tsc22d1, Glyatl2, Pgcka1, F3, Tubb5, Ctsd, Cd74, Pnpla2, Ces1c, Wdr83os, Wdr18, Usp14,
Pttg1ip, Slc45a4, Ndufb8, Pitpnb, Mat2b, Tmem176a, Rps20, Arid2, Ldha, Src, Clk4, Dcn, Lamp2, Npc2, Serping1, Ephx2, Mrps30, Psmc4, Glul, Mcee, Cr1l, Bckdhb, Gamt, Anp32e, Jade1,
Ddc, Itprid2, Acadl, Sec11a, Cltrn, Fxyd2, Phlda3, Gnpnat1, Depp1, Eif5, Bsg, Scamp4, Mcrip2, Rarres2, Fcf1, Adamts1, RT1-DMb, Rps3a, Btg2, Serpina3n, Cyp2e1, Lrpprc, Vps25, Psmb3, Tspan12,
Ttc1, Tuba1b, Mrpl17, Fbp1, Rps19, Grpel1, Emc3, Clu, Prodh2, Pbld1, Lamp1, Tmbim6, Wdr13, Actl6a, Itpa, Spp1, Bex3, Rps10, Phb2, Gnmt, Npm1, Ggh, Nme2, Rps8, Sulf2,
Tmed2, Prps1, Cubn, Timm13, Mfn2, Rpsa, Copb2, Slc34a2, Rpl39, Acp2, Sltm, Rpl10a, Tceal9, Dab2ip, Ndufb10, Ppp2ca, Acadvl, Slc13a2, HIST1H4B, Gadd45a, Ip6k1, Gpx2, Chkb, Cxcl10, Slc19a1,
Sdcbp, Rbm10, Slc12a2, Bola1, Litaf, Ints14, Enpep, Psmd13, Mgp, Slc25a10, Ahcy

Down-regulated or lower (289):
Flna, Rcbtb2, Acy1, Ehd1, Igsf11, C17h6orf62-ps1, Slc7a12, Eps8l2, Hnmt, Ndufb5, Dio1, Mrpl53, Tardbp, Gucy1b2, Ndufb11, Vamp2, Inmt, Mrpl10, Slc17a5, Gpx3, Btbd1, Bzw1, Smad5, Manf, Ndufa3,
Atp5f1a, Csad, Araf, Tcea3, Pcbp1, Rin2, Tgoln2, Mpc1, Slc16a1, Plekha1, Cops9, Khk, Sdhb, Hibadh, Acss2, Kifc1, LOC302085, Comt, Lactb2, Ermp1, Degs1, Sft2d1, Slc22a12, Sephs2, S100a4,
Pth2r, Gpm6a, Sert1, Fam20c, Sod1, Ca2, Clcn1, Thada, RT1-Da, Mag, Dram2, Iah1, Fmo3, Plac8, Abhd14a, Tff3, Slc6a8, Tnfrsf11b, Snw1, Ppp2cb, Serf2, Slc45a3, Sdc2, Hexa, Scoc,
Lrpap1, Mrpl16, Fbln5, Rps17, Hand1, Clpx, Sult1c2a, Ddx6, Dcun1d5, Msrb1, Canx, Espn, Ndrg1, Dnaaf9, Cstb, Vps51, Pabir1, Chd1l, Hspe1, Igfbp5, Pdk3, Akr1a1, Lrp2, Auh, Cul3,
Akr7a3, Pnp, Mrps35, Osgin1, Dmgdh, Pdzk1ip1, Azi2, Slc22a2, Coa5, Cyp2c11, Rab29, Cfl1, Dnpep, Ltn1, Ccnt2, Cxxc5, Adora3, Atp6v1a, Gda, Ptpn11, Krt7, Gclm, Abhd17c, Tacr1, Selenop,
Bsnd, Slco1a1, Ankrd13c, LOC103690178, L1cam, Glod5, Dpp4, Macrod1, Pts, Gabarap, Egf, Gatm, Slc3a1, Hadh, Rbpms2, Park7, Defb1, Prlr, Wdfy1, Chpt1, Dusp2, Inhbe, Hspa5, Gsta2, Glmp,
Nt5e, Col6a3, Mxd4, Cisd1, Uqcrh, Rdh16, Mrps5, Ammecr1l, Maf, Tbca, Chst10, Hmga2, Slc39a8, Lad1, Lsm14a, Hbs1l, Hmgn1, Myadm, Dusp7, Atp6v0e2, Top1, Aldh6a1, Id2, Atp5mc3, Igfbp3,
Ethe1, Tmem50b, Hsbp1, Mrfap1, Pecr, Atp5f1c, Mrpl15, RGD1561181, Slc4a4, Map4k3, Vdac3, Ubl3, Cpeb4, Cndp1, Zc3h15-ps3, Tmem147, Dpys, Aadat, Hspa8, Psph, Prph, Irf2bpl, Calml4, Tnfsf12, Psmd4,
Rida, Brd3, Popdc2, Rnps1, Nptxr, Baat, Sypl1, Ipmk, Micos10, Srrm2, Cavin1, Bmal1, Atrnl1, Banf1, Abhd14b, Cryz, Stmp1, Atp7a, Eef1b2, Psat1, Lgalsl, Ldhd, Dpp7, LOC690109, Tbc1d14,
Cotl1, Cyp4a8, Apcs, Bach1, Umod, Ncbp1, Etnk1, Tmem256, Gclc, Nudt4, Pyroxd2, Anpep, Hacl1, Ibsp, Nrep, Urod, Bnip3l, Immt, Cth, Aspa, Acat1, Galnt11, Ptcd3, Tns1, Kank1,
Agtrap, Acsm2, Fahd1, Ciao2a, Scnm1, G6pc1, Nr2f6, Tgm2, Pklr, Snx3, Camk2n1, Slc25a30, Tomm20, Slc6a18, Retsat, Dst, Grhpr, Kiaa1191, Gc, Bkgd, Nlgn2, Slc38a2, Kcna2, Marchf6, Rab5if,
Tpcn1, Lyz2, Slpi, Folr1, Hopx, Perp, Cxcl12, Ccni, Clta, Krt15, Sdhd, Calb1, Cycs, Txn1
